Gene set: BRD-A76490030_2-[(chloroacetyl)(3,4-dimethylphenyl)amino]-N-cyclohexyl-2-pyridin-3-ylacetamide_HA1E_6.0_h_10.0_um
Species: Homo sapiens
Database: Harmonizome dataset LINCS L1000 CMAP Signatures of Differentially Expressed Genes for Small Molecules
Set type: small molecule perturbation
Association: gene-small molecule associations by differential expression of gene following small molecule perturbation
Measurement: gene expression by L1000 assay

Increased expression (123):
1060P11.3, ADM, AKAP13, ARHGEF2, ASNS, ASS1, ATF3, ATP2B1, BAG3, BBX, BNIP3, CCNL1, CD55, CDC42BPA, CDKN1A, CDKN1C, CEBPB, CEBPG, CERS6, CHI3L1, CLEC2B, COL6A2, CRABP1, CTH, CXCL8,
DDIT3, DDIT4, DNAJB1, DUSP2, DUSP5, EGR1, EGR3, FOSB, FTH1, GAL, GDF15, HAUS3, HECA, HERPUD1, HILPDA, HK2, HLA-DQA1, HMGA1, HMOX1, HSPA6, HSPA8, HSPD1, HSPH1, IER5, IFI27,
IFRD1, IGFBP2, IL1R2, INSIG1, ITM2A, ITPR3, JUN, JUND, KDM3A, KDM5A, KDM7A, KLF4, KLF9, KLHL21, KLHL24, LARP6, LGALS4, LGALS8, MAP1LC3B, MAP4K4, MARCHF6, MCL1, MDK, ME1, MIA,
MLF1, MMP1, MT1M, MTMR11, NCAM1, NDRG1, NEAT1, NFIL3, NPC1, NR4A1, NRCAM, NT5E, PEG3, PELI1, PHIP, PMAIP1, PMP22, POPDC3, PPP1R15A, PTN, RNASET2, RNMT, S100P, SASH1, SAT1,
SCG5, SEC14L1, SEL1L3, SERTAD2, SLC25A36, SLC67A1, SLC7A11, SPINK1, SRPX, STC1, STX1A, TMSB15A, TNFAIP3, TRA2A, TRIB3, TSC22D1, TSC22D3, TSPAN8, TWIST1, UGT2B15, ZBTB10, ZFP36, ZFP36L2

Decreased expression (90):
ABCF3, ACACA, ARL6IP5, ARPP19, ASPH, AURKA, B3GNT1, BEX1, CBR3, CCNA2, CCNF, CD24, CD58, CD9, CDC123, CEBPZ, CNN1, COL4A3, CRYBG1, CTPS1, CXCL13, CXCL14, CYB5A, DDX10, DUSP22,
EID1, FEN1, FHL1, FXYD2, GALNT2, GJA1, GSPT2, HMGB3, HOXA10, HOXA5, ID3, ILK, IMP3, KIF2C, LBR, MCM3, MGAT2, MRPL15, MRPL33, MRPL34, MSH6, NFKBIA, NME4, NOC3L, NPY,
NREP, NT5DC2, NUSAP1, PALLD, PBX3, PCGF2, PCNA, PCP4, PGAM1, PHB1, PIP4K2B, PLPBP, PNN, POLE3, POLR2L, POSTN, PRSS23, RRM2, RRS1, SELENOT, SEPHS1, SFN, SLC39A6, SPARC, SPTSSA,
SRSF3, SULF1, SUV39H1, TACSTD2, TCIM, TIMP3, TNFSF10, TPM4, TSPAN12, TUBB6, UBE2G2, UBE2J1, UMPS, VCAM1, VCAN
